Organism: Mus musculus (genes given as human orthologs)
Source: ChEA3 benchmark signatures
Content: genes that go up after a single transcription factor is knocked out, knocked down or overexpressed (GEO study)

Genes (291):
KLHL42, SORD, EDN1, DZANK1, TAGLN, TCHH, EEIG2, FAM107B, MDM2, H4C2, CPNE8, TCEAL3, MARVELD2, SCML2, LTB4R2, SPESP1, SELENOP, KLF6, PROCR, MAN2B1, SYCP2, PON3, STOX1, WLS, PLA2G4A,
ENKUR, PEG10, CLDN6, FGFBP3, WDR1, TAX1BP3, RASSF6, GUCA1A, SQSTM1, FAM217B, ANTXR2, SNAI2, MLKL, TEX101, FGFBP1, PLPP3, F3, S100A6, RBBP6, PCDH8, NQO1, PARVA, EHD4, NSMAF, GSN,
CD200, CGREF1, TDRKH, CFAP69, TRAF3IP2, SYCP1, PIH1D2, PMP22, PTPN14, PARM1, KRTDAP, VWA5A, KDR, RAB32, BBS7, FGF5, IFT70B, CLDN4, IL33, TAF7L, UBTFL1, RSPH4A, CPZ, LACTB, WNT4,
CLU, CPEB1, RBM46, HOXA1, AMOTL1, KRTAP4-4, PERP, DERL3, DYNLT3, SLC35F1, TENT5C, PHLDA1, COBLL1, LCP1, NLRC5, MS4A10, SOCS5, PHLDA3, AQP3, KRT18, SPZ1, FBXW7, MPC1, SLC38A6, KCNK2,
LXN, AHNAK2, DDX4, KRT15, USP27X, SLC40A1, ARF4, SLC25A31, SRSF12, SOX2-OT, PTGR1, LHX9, MUC3A, VNN1, LHFPL6, ANXA1, RNF128, ETHE1, GCM1, RTKN, PHLDB2, ECHDC3, ATF3, BMAL2, DMKN,
PPP1R36, TTC8, COX7B2, TINAGL1, NAALAD2, BHMT, GRIP1, PDLIM2, SLC26A2, GADD45G, FLVCR2, FHL2, NOX4, CPEB2, DMRTB1, CRIP2, PLAUR, FAM120AOS, ABHD4, TNFRSF12A, CCDC158, BMI1, KRT7, SCAMP1, LY96,
MYL9, ITGB2, TEX15, SEPTIN4, FBP2, PLD1, MAP3K5, HMGCLL1, ITGA8, SMTNL1, TMEM45B, CRELD2, NUAK1, ARG2, MME, RB1, CCN1, HMOX1, CUBN, SNCG, JUN, CDKN2B, GATA3, CBR3, SRGAP2,
ETS1, ANXA8, STBD1, NPPB, CRABP2, PTGS2, SPA17, MPP4, BTLA, SLC25A24, SFN, PDPN, VWCE, ADRB2, CD34, SLC4A11, FBP1, MORC4, CYP26A1, EOMES, ARHGEF26, COMMD3, CD109, DUSP4, GYG1,
CDKN1A, NDN, PARP4, BTBD18, SEC16B, FCGBP, HACD2, NEFL, CALCR, GBP2, NRIP3, MIR22HG, KBTBD3, CPNE2, SLC22A23, GPAT3, ZFHX3, CCN2, SNX16, UNC45B, FAM124A, TEK, CALD1, HMGA2, CD55,
SCN3B, TMEM130, TUSC1, CFAP263, BST1, SNHG4, PDGFRL, CRYAB, SCT, VGLL3, INSM1, MLF1, SLC30A2, DDIT4L, ESAM, KRT19, F5, CDKN2A, AMFR, GPX2, CITED1, GSTO1, PMAIP1, PTRH1, GABRA5,
DUSP14, COCH, KRT8, PLIN2, SMAD6, TTC39A, BTG2, NMNAT1, THBS1, LPAR6, HSPB2, SEMA3C, COL5A2, ST14, ARAP2, FOXJ1, TMCC3, NRK, DDIT3, HSDL1, SBSN, PRRG4, RIPK4, EFEMP1, CSRP1,
SPTA1, TRAM1L1, PHLDB1, MLANA, AMOTL2, SDC4, TPH2, H19, ADGRB3, CXCL16, PAM, ANXA3, L3HYPDH, CALML4, SERPINE2, PLAC1

Experiment: NFYC KD MOUSE GSE56838 CREEDSID GENE 1343 UP
